PDK2 knockdown 96h HCC515
Homo sapiens, Enrichr library L1000 Kinase and GPCR Perturbations

Set type: genes differentially expressed after knockdown, knockout, mutation or overexpression of the named gene
Resource: https://clue.io/

Up-regulated or higher (300):
CHMP1B, MSRA, RPS16, HRAS, ATP6V0B, QTMAN, HSPA14, SPDL1, NDUFB7, DCAF17, RPSA, ADRB3, CD19, MXD3, KEL, ASPA, ASB6, TACR2, POLQ, VEGFB, LOC145678, XRCC4, TAB1, GRK2, KRTAP1-1,
LIME1, PPIL2, RPL39, PAQR4, C2CD2L, CRLF2, IRF5, LINS1, SLC39A9, CIRSR, PDGFA, RAB11FIP3, SYT17, FAM193B, DVL3, DGKQ, ALX4, SNCB, ELOA2, PRDM8, NAPG, PLA2G6, LTB4R, BUB1, NR1H3,
GNA15, POTEKP, EEF2KMT, TCEA2, EDN2, SLC5A5, GSN-AS1, RAD54L2, APLP1, TBC1D5, ACTA2, KRTAP4-7, OR2B6, WIZ, ZPR1P1, IMP4, THPO, PLBD1, ZBTB20, MICALL1, NMU, OXR1, PCDHGA1, PCDHA2, ZNF749,
TBR1, ESRRG, KRT33A, DENND2A, ABCF1, LOC400084, LGALSL, STAP2, AGBL3, SLC18A1, ACSS3, CCK, UBE2O, ATP5IF1, SEZ6L, NR2E3, GALK2, PAPPA2, INHA, PFKFB4, LENEP, GPR75, ZFHX2, GNGT1, TMEM209,
SLC35F6, TCL6, GMEB1, PRDM11, DSCAM, CD44, BTRC, MID1IP1, LYRM9, UQCRC2, RPS20, KRTAP5-8, ADM2, CDK10, GPR37L1, HTR5A, NAB1, MKRN2, PTK2B, KAT8, RXRB, BEND5, ST6GALNAC4, HSD17B10, TRMO,
PIN1P1, EIF4E2, SMPD2, REN, SAMD4A, KLF8, PTGS2, JAM2, KCNJ9, FAM120C, NCAPH2, MASP1, KLHL22, TBX2, LOC441204, RPL32, IL21, SPAG11A, FADS1, EPHA1, CACNA1C, ACTB, POLR2C, AKIP1, SLC25A1,
GABRG2, RNF40, UBE2M, ZNF355P, EPCIP, LINC01711, RDH8, KCNH1, VKORC1, NFKBIE, PRKCQ, LRRC36, GRM7, HPX, DDX28, OR10C1, TRAF1, MED24, MCM5, NLGN1, PCDHGB6, MYC, SNAP91, KIAA0485, ABHD5,
CBX4, RPS23, TUBG2, TCP11L1, NSA2, GUCY1B2, LOC100507164, SLC6A7, PGP, PCDHB6, GTPBP1, CGGBP1, PDCD5, MAD1L1, SYDE1, DDX54, ZYX, PRSS53, HSF1, TBC1D2, PCDHB17P, DUSP26, PCDHGA11, CNOT8, RRP9,
FLJ11292, YJU2B, MAGEL2, RASSF1, YY2, LOC100508797, EPHX2, GABRB1, IFNB1, SIX2, RPL6, GAPDH, MFSD11, SF3B5, KIAA0753, DCAF11, GPR50, CGA, CHAF1B, CDON, ZNF460, MAP2K5, DGCR11, ITCH, OGA,
TINF2, ARR3, GRK6, EXOSC9, PKD2L1, HGFAC, KRT35, SREBF2, PLA2G3, TPRA1, POU6F2, PDCD1LG2, ZC3H7B, SLC1A4, IFNA4, BICDL1, DOCK9, YIPF6, LUZP1, ZSCAN12, LOC57399, LMF2, RANGAP1, GTF3A, NMRK2,
SLC29A2, PRPF18, MGC2752, PSMD9, SLC5A7, GSTCD, KIF25, MBP, PDK4, MTNR1A, GLP1R, CFL1, NOX3, DNASE2B, GUCY2F, IL12RB1, TRIM3, LRIT1, ASF1B, THOC5, CLDN11, MON2, ST8SIA3, GMNN, KBTBD2,
NOL12, SLC25A3, APTX, SIPA1, SCN11A, RPS8, TNK2, GHRHR, SSNA1, TMOD2, IGF2BP2, CCDC85B, OR7A17, LPL, HTR1A, KAT5, TSEN2, ALOX15, GH2, TRMT1, SSX5, TUBA1B, RPS6, PAX9, TAFAZZIN

Down-regulated or lower (300):
ZNF22 KSR1 TCEAL1 PRKAA2 PGK2 ZNF234 SLC30A5 PLN KCNC2 NAMPT PDE3A MTOR NUP93 HMOX2 PRKCG MAP2K4 ZNF473 GRIK5 ENTREP2 H3C1 GABARAPL3 APOL2 SNX1 NCF2 H3-4
FAM204A CRKL NGDN PLA2R1 RIF1 SAYSD1 SAFB NDUFB4 KPNA1 SH2D3C CST5 PDGFD ERICH1 ITGA5 MINAR1 TEX11 GNAT2 OMD ZNF432 CALCR PDHA2 OSBPL10 NUP153 ANKRD12 SMIM2
AMOT GLI1 OR10H2 RETN VHL GP5 NUP98 MAPK14 TRANK1 AVL9 ZNF638 CCNB1 CST2 PRRC2C TP53BP1 USP21 VENTXP1 PFDN1 FOXP3 FAM106A HDAC4 PHAF1 DNMT3L SYCE1L ZNF236
SAA3P IL36G RSAD2 CDK13 PSD4 LMTK2 GLMN IFNA10 TEX12 SLC19A4P TRIM14 NOL9 PSIP1 PPY2P AFF2 CHPF2 NFKBIA RBM26 HOXB3 TMC7 LOC730227 ASGR2 MCM9 SOX17 HRH4
PLA2G4A GAS8-AS1 FASLG WNK1 TOP1 VPS13B IQCH MEA1 EIF4G2 DHFR CELSR1 PNLIPRP1 ERCC3 MGC4859 ST3GAL4 GLYR1 MILR1 PDK3 SOX3 ACRV1 SPEN TARDBP IFNA5 LINC00474 MAPK8
IL13 EXOSC1 MYOG NALF2 TEDAR PKDREJ TMX4 HABP4 HCN4 RBMXL2 MIA2 TMCO1 LOC157562 ITIH3 GALNT8 FABP2 AGK WDR7 DOP1A MAPRE2 CDC14A BTNL3 PTH ACTL7A GJA9
TCF7L2 FNDC8 ID2B RAP2B GDNF ATG7 AMFR ALPG ALX3 MCM6 BPESC1 EPHA5 CACNA2D3 TNFSF18 HNRNPA3P1 SAXO6 OGG1 RABGAP1 PLAA SMG7 PSMD7 CSF3 KCNAB1 TAS2R7 GPR161
NUP155 CDH15 PDE10A PTPRC SFRP5 TACC1 RBM34 TBX6 NGLY1 TAS2R16 KCNH6 KIR3DL1 IDH1 EAF2 FAM135A WNT6 LGALS13 IFNA16 KCNB2 PMCHL1 SCAND2P SEMA3E FBXO4 IDS PDGFRB
SFRP4 PLEKHM1 PGAP4 RO60 MYL3 MYCT1 ARL4D ICMT GIGYF2 TMEM212 PTPRO INSL5 PCDH1 HTR2C HEATR6 MED13 CYP39A1 OTUB2 ENDOU CERNA1 CD1D LOC646934 UST NAIP AGPAT4
ANKRD34C STAU2 ATRN AMELY SLC16A10 TTC13 RERE POU2F3 GLRA3 PGPEP1 MCPH1 EXTL3 TFPT TCF3 DYNC1LI1 TSBP1 LDHAL6B ABCB9 SPIN2A PHF20L1 ASS1 IGF2R LRRC14 LPCAT1 CIAPIN1
KCNK13 AGRN SCN9A TAF2 CEACAM21 ABCG4 KDM1A VPS54 PRDM9 TBX4 NDUFB2 SH3BP1 ELOVL4 TMEM127 ATP11A TBL1Y USP6 CNNM2 ZFP64 AKAP5 LEF1 DNAH2 SLC38A2 IL2RB SMPD3
B3GALT5 TM9SF1 TCTN3 PSMA2 SMARCC1 MCUB NR1D2 BTBD7 IGF2BP3 CDSN SEMA4A EPN1 C22orf46P NSD3 SOX18 COG2 KLKB1 ATXN3L FLJ11710 ULBP1 CMKLR2 SNAPC3 ZZEF1 PTENP1 NTN3
